# Almonertinib (hydrochloride)_HepG2/C3A

Organism: Homo sapiens
Source: Harmonizome dataset Tahoe Therapeutics Tahoe 100M Perturbation Atlas
Set type: drug perturbation
Association: gene-drug perturbation associations by differential expression of gene following drug perturbation
Measurement: gene expression by RNA-seq

Almonertinib (hydrochloride) perturbation in HepG2/C3A cell line (Tahoe Therapeutics)

Increased expression (100):
- IGF2 (insulin like growth factor 2)
- AKAP12 (A-kinase anchoring protein 12)
- ENO1 (enolase 1)
- ASPH (aspartate beta-hydroxylase)
- FN1 (fibronectin 1)
- ERRFI1 (ERBB receptor feedback inhibitor 1)
- GBE1 (1,4-alpha-glucan branching enzyme 1)
- PLIN2 (perilipin 2)
- SPTBN1 (spectrin beta, non-erythrocytic 1)
- SERPINA3 (serpin family A member 3)
- TF (transferrin)
- FAM107B (family with sequence similarity 107 member B)
- PEG3 (paternally expressed 3)
- DSPP (dentin sialophosphoprotein)
- PLOD2 (procollagen-lysine,2-oxoglutarate 5-dioxygenase 2)
- MBNL2 (muscleblind like splicing regulator 2)
- PDLIM5 (PDZ and LIM domain 5)
- NDRG1 (N-myc downstream regulated 1)
- SCD (stearoyl-CoA desaturase)
- BNIP3 (BCL2 interacting protein 3)
- LDHA (lactate dehydrogenase A)
- RPS12 (ribosomal protein S12)
- AHSG (alpha 2-HS glycoprotein)
- STK17A (serine/threonine kinase 17a)
- DUSP6 (dual specificity phosphatase 6)
- RPS8 (ribosomal protein S8)
- HSPA5 (heat shock protein family A (Hsp70) member 5)
- BNIP3L (BCL2 interacting protein 3 like)
- SAMD4A (sterile alpha motif domain containing 4A)
- IGFBP1 (insulin like growth factor binding protein 1)
- HSP90B1 (heat shock protein 90 beta family member 1)
- FTH1 (ferritin heavy chain 1)
- RACK1 (receptor for activated C kinase 1)
- MCL1 (MCL1 apoptosis regulator, BCL2 family member)
- GK (glycerol kinase)
- NFE2L1 (NFE2 like bZIP transcription factor 1)
- ERN1 (endoplasmic reticulum to nucleus signaling 1)
- ERO1A (endoplasmic reticulum oxidoreductase 1 alpha)
- EEF2 (eukaryotic translation elongation factor 2)
- TCIM (transcriptional and immune response regulator)
- HMGA1 (high mobility group AT-hook 1)
- SYNE1 (spectrin repeat containing nuclear envelope protein 1)
- PTTG1IP (PTTG1 interacting protein)
- CRIM1 (cysteine rich transmembrane BMP regulator 1)
- HSP90AB1 (heat shock protein 90 alpha family class B member 1)
- IGFBP3 (insulin like growth factor binding protein 3)
- IRF2BP2 (interferon regulatory factor 2 binding protein 2)
- POTEF (POTE ankyrin domain family member F)
- ITGA2 (integrin subunit alpha 2)
- FTL (ferritin light chain)
- ZFP36L2 (ZFP36 like 2 zinc finger CCCH-type)
- NR3C1 (nuclear receptor subfamily 3 group C member 1)
- TPM4 (tropomyosin 4)
- ATXN1 (ataxin 1)
- GCLC (glutamate-cysteine ligase catalytic subunit)
- MAP1B (microtubule associated protein 1B)
- ATP1B1 (ATPase Na+/K+ transporting subunit beta 1)
- SORL1 (sortilin related receptor 1)
- ARFGEF3 (ARFGEF family member 3)
- DST (dystonin)
- RPL37A (ribosomal protein L37a)
- HIVEP2 (HIVEP zinc finger 2)
- CANX (calnexin)
- MAGI2 (membrane associated guanylate kinase, WW and PDZ domain containing 2)
- UGDH (UDP-glucose 6-dehydrogenase)
- SPDYA (speedy/RINGO cell cycle regulator family member A)
- ITPR3 (inositol 1,4,5-trisphosphate receptor type 3)
- RPLP0 (ribosomal protein lateral stalk subunit P0)
- SVIL (supervillin)
- AGAP1 (ArfGAP with GTPase domain, ankyrin repeat and PH domain 1)
- CP (ceruloplasmin)
- CRY1 (cryptochrome circadian regulator 1)
- ZHX2 (zinc fingers and homeoboxes 2)
- PALLD (palladin, cytoskeletal associated protein)
- STC2 (stanniocalcin 2)
- GLRX (glutaredoxin)
- INTS6 (integrator complex subunit 6)
- RAD51B (RAD51 paralog B)
- NEDD9 (neural precursor cell expressed, developmentally down-regulated 9)
- RPS7 (ribosomal protein S7)
- CD55 (CD55 molecule (Cromer blood group))
- LOC112694756 (uncharaterized LOC112694756)
- EXT1 (exostosin glycosyltransferase 1)
- FHL2 (four and a half LIM domains 2)
- ABTB2 (ankyrin repeat and BTB domain containing 2)
- ACTG1 (actin gamma 1)
- GFPT1 (glutamine--fructose-6-phosphate transaminase 1)
- AHR (aryl hydrocarbon receptor)
- ALDH1A2 (aldehyde dehydrogenase 1 family member A2)
- FOSB (FosB proto-oncogene, AP-1 transcription factor subunit)
- CTNNAL1 (catenin alpha like 1)
- DSG2 (desmoglein 2)
- SLC7A11 (solute carrier family 7 member 11)
- ANKRD1 (ankyrin repeat domain 1)
- AKR1C1 (aldo-keto reductase family 1 member C1)
- MPZL2 (myelin protein zero like 2)
- HM13 (histocompatibility minor 13)
- SLC41A2 (solute carrier family 41 member 2)
- PGK1 (phosphoglycerate kinase 1)
- ARID5B (AT-rich interaction domain 5B)

Decreased expression (100):
- C3 (complement C3)
- SERPINE1 (serpin family E member 1)
- APOB (apolipoprotein B)
- SERPINA1 (serpin family A member 1)
- RBM39 (RNA binding motif protein 39)
- FNDC3B (fibronectin type III domain containing 3B)
- LRMDA (leucine rich melanocyte differentiation associated)
- APOA2 (apolipoprotein A2)
- EML4 (EMAP like 4)
- RBM25 (RNA binding motif protein 25)
- PABPC1 (poly(A) binding protein cytoplasmic 1)
- GPC3 (glypican 3)
- MAP4K4 (mitogen-activated protein kinase kinase kinase kinase 4)
- STAT1 (signal transducer and activator of transcription 1)
- TRIM26 (tripartite motif containing 26)
- JMJD1C (jumonji domain containing 1C)
- PTBP3 (polypyrimidine tract binding protein 3)
- RNF213 (ring finger protein 213)
- RRBP1 (ribosome binding protein 1)
- MDM2 (MDM2 proto-oncogene)
- MRTFA (myocardin related transcription factor A)
- RERE (arginine-glutamic acid dipeptide repeats)
- GPC6 (glypican 6)
- NKD1 (NKD inhibitor of Wnt signaling pathway 1)
- ROBO1 (roundabout guidance receptor 1)
- VPS54 (VPS54 subunit of GARP complex)
- ZFAND3 (zinc finger AN1-type containing 3)
- PCBP2 (poly(rC) binding protein 2)
- TM9SF3 (transmembrane 9 superfamily member 3)
- RPL11 (ribosomal protein L11)
- AFDN (afadin, adherens junction formation factor)
- EIF2AK2 (eukaryotic translation initiation factor 2 alpha kinase 2)
- ASH1L (ASH1 like histone lysine methyltransferase)
- ITGB1 (integrin subunit beta 1)
- CAMK2N1 (calcium/calmodulin dependent protein kinase II inhibitor 1)
- HSP90AA1 (heat shock protein 90 alpha family class A member 1)
- BMPR2 (bone morphogenetic protein receptor type 2)
- BIRC6 (baculoviral IAP repeat containing 6)
- TRIP12 (thyroid hormone receptor interactor 12)
- RALGAPA2 (Ral GTPase activating protein catalytic subunit alpha 2)
- ACTR3 (actin related protein 3)
- SOS1 (SOS Ras/Rac guanine nucleotide exchange factor 1)
- MLLT10 (MLLT10 histone lysine methyltransferase DOT1L cofactor)
- MATR3 (matrin 3)
- ARHGEF18 (Rho/Rac guanine nucleotide exchange factor 18)
- CCNL1 (cyclin L1)
- TBL1XR1 (TBL1X/Y related 1)
- PTK2 (protein tyrosine kinase 2)
- ABCA5 (ATP binding cassette subfamily A member 5)
- CFB (complement factor B)
- FCHSD2 (FCH and double SH3 domains 2)
- WAC (WW domain containing adaptor with coiled-coil)
- UBXN4 (UBX domain protein 4)
- OLA1 (Obg like ATPase 1)
- TOP1 (DNA topoisomerase I)
- MAML2 (mastermind like transcriptional coactivator 2)
- LUC7L3 (LUC7 like 3 pre-mRNA splicing factor)
- STAU1 (staufen double-stranded RNA binding protein 1)
- ACSL4 (acyl-CoA synthetase long chain family member 4)
- PUM2 (pumilio RNA binding family member 2)
- TRIO (trio Rho guanine nucleotide exchange factor)
- FRMD5 (FERM domain containing 5)
- FUS (FUS DNA/RNA binding protein)
- PSME4 (proteasome activator subunit 4)
- ARID4B (AT-rich interaction domain 4B)
- ELL2 (elongation factor for RNA polymerase II 2)
- TCF12 (transcription factor 12)
- YAP1 (Yes1 associated transcriptional regulator)
- MT2A (metallothionein 2A)
- PARD3 (par-3 family cell polarity regulator)
- MED13L (mediator complex subunit 13L)
- SLC6A14 (solute carrier family 6 member 14)
- ARFGEF2 (ARF guanine nucleotide exchange factor 2)
- MSI2 (musashi RNA binding protein 2)
- MX2 (MX dynamin like GTPase 2)
- SETD5 (SET domain containing 5)
- DNAH17 (dynein axonemal heavy chain 17)
- COL27A1 (collagen type XXVII alpha 1 chain)
- SNX9 (sorting nexin 9)
- A2M (alpha-2-macroglobulin)
- RPS6 (ribosomal protein S6)
- UBE2D2 (ubiquitin conjugating enzyme E2 D2)
- ABCA1 (ATP binding cassette subfamily A member 1)
- TIMP1 (TIMP metallopeptidase inhibitor 1)
- EIF5B (eukaryotic translation initiation factor 5B)
- EPS8 (EGFR pathway substrate 8, signaling adaptor)
- CNKSR3 (CNKSR family member 3)
- HIF1A (hypoxia inducible factor 1 subunit alpha)
- FARP1 (FERM, ARH/RhoGEF and pleckstrin domain protein 1)
- KDM3A (lysine demethylase 3A)
- PTPN12 (protein tyrosine phosphatase non-receptor type 12)
- RTN4 (reticulon 4)
- LRRTM4 (leucine rich repeat transmembrane neuronal 4)
- B4GALT5 (beta-1,4-galactosyltransferase 5)
- RAB1A (RAB1A, member RAS oncogene family)
- SDC4 (syndecan 4)
- IGF2BP2 (insulin like growth factor 2 mRNA binding protein 2)
- NUCKS1 (nuclear casein kinase and cyclin dependent kinase substrate 1)
- PTPRG (protein tyrosine phosphatase receptor type G)
- ARID1B (AT-rich interaction domain 1B)
